# HD Grade 2 Markers In Human Frontal Lobe (HG-U133A) GSE3790

Organism: Mus musculus
Source: Enrichr library HDSigDB Mouse 2021
Set type: gene signatures collected for Huntington's disease research
Resource: https://www.hdinhd.org/

Genes (138):
Cyp26b1, Tollip, Ezr, Gabrd, Id4, Hspb1, Nrcam, Tob2, Pax6, Scamp1, Lamp2, Ywhae, Efemp1, Emx2, Dstn, Dhrs11, Plod2, Arpp19, Aqp1, Gucy1b1, Itpr1, Prpf4b, Ntrk2, Btg1, Vamp1,
Plscr4, Pgk1, Tmeff1, Camkk2, Azgp1, C4b, Pcp4, Efhd1, Slc5a3, Ifitm2, Fgf12, Crh, Hspa1b, Sh3glb2, Slc14a1, Nrep, Gja1, Vdac1, Tubb2b, Rgs4, Slco4a1, Maff, Gfap, Tubb2a, Uqcrc2,
Vcan, B3galnt1, Pafah1b1, Gad1, Nfkbia, Flcn, Nupr1, Atp2b2, Tpd52l1, Rab5a, Laptm4b, Notch2, Dnajb6, Rnf14, Erbin, Ddit4, Dtna, Vsnl1, Egfr, Bag3, Syt1, Ncald, Ttc3, Ywhaz, Rab31,
Ifitm1, Palld, Synj1, Kcnn3, Peg3, Mid1ip1, Tmem47, Gas7, Scg3, Hspa1a, Map2k4, Sst, Gdap1, Pde4dip, Fgf2, Stom, Atp6ap2, Lpl, Foxp1, Reep5, Rasgrf1, Fam107a, Trim23, Il17rb, Prps1,
Mybpc1, Aqp4, Nefl, Zfp36l1, Nudt21, Sgk1, Etv1, Tubb4b, Sox9, Pak1, Pcsk1, Itfg1, Pon2, Tac1, Gem, Rab6a, Lrp4, Nsg1, Cirbp, Cd44, Itpkb, Sdc4, Gls, Kifap3, Prepl,
Bcl6, Plpp3, Itgb4, Cntn1, Slc1a3, Ids, Bbox1, Rhobtb3, Gnb5, Gabrg2, Hspa8, Dusp6, Gmfb

Study: GSE3790
